Organism: Homo sapiens
Source: Enrichr library LINCS L1000 Chem Pert
Set type: genes differentially expressed after treatment with a drug or compound
Resource: https://clue.io/

Up-regulated or higher (7):
ASGR2, BBX, CEP104, ADGRB3, ASH1L, APOC4, AKR1C1

Down-regulated or lower (18):
ATP6V0E1, ATP6V1A, BCKDHB, ELK4, IL12A, INTS9, INVS, ITGA2B, KRT5, MAPRE3, MVB12B, NPAS2, NTRK2, RNF34, TAF6, TCF12, UBR7, USP7

Set: CPC004 VCAP 24H-carbinoxamine maleate-10.0
